Gene list: triamterene-6010
Species: Homo sapiens
Database: Harmonizome dataset CMAP Signatures of Differentially Expressed Genes for Small Molecules
Set type: small molecule perturbation
Association: gene-small molecule associations by differential expression of gene following small molecule perturbation
Measurement: gene expression by microarray

Increased expression (100):
NR4A2, GRK4, PCDH17, IRF2BP1, KDM4C, JAG1, ING4, ZNF37BP, INKA2, BAIAP3, RETN, ZFTRAF1, POU6F1, DOK4, MOCS1, ESR1, LILRB3, TMT1A, PGAP1, AKT3, ZFP36L2, SMTN, STATH, SCAMP1, FADS3,
RPL23AP32, AAMDC, ZNF391, TRIM21, BCL2, CDC42EP1, FN1, HSPA6, LZTR1, LOC390998, PTPN1, GUSBP3, NCKIPSD, RUNX1, TUBA4B, KDELR3, PLCD1, ATN1, LAMC2, LINC00597, KCNS1, XAF1, APAF1, SYNGR1, DGCR5,
PPP3R1, MYH14, PRR16, PMCHL1, ZXDB, REEP2, PBX2, NPIPB3, RSU1, CADM3, BMP10, C8A, PPFIBP2, TNPO2, LOXL3, SRCAP, COL5A1, SMG6, STAG3L4, PLCB1, AK1, DGCR8, TP63, RBM19, ASIC4,
FSHB, VGF, DNAJB12, ZNF821, CACNA1H, LGALS9, ACTC1, RAB14, NEIL1, DOCK9, LIMK1, FCGBP, RUNDC3A, SIM2, S100A8, GPLD1, SRSF7, IL4R, KRIT1, WLS, SLC7A11, CSHL1, SH3BP2, EIF2S2, POLM

Decreased expression (97):
LTC4S CXXC4 RIBC2 HYI ACTR8 MFAP2 POLL ZNF350 DNMT3A PRF1 IFT81 ARMC6 LINS1 SLC35F5 ZFP37 USP19 SIRT2 RPL13P5 OTUB2 POMT2 IRF9 NFKBIB PCBP4 C22orf46P PPT2
KLHL26 DNAJC28 MRAS OPA3 CSF1R VASH1 FAM169A GPR19 FBXO46 POLR1HASP AMT NACA2 PRPH TRAIP OVOL1 B9D2 CDADC1 VNN2 SAMD9 SREK1IP1 MED9 ARC SP1 RNF126P1 FGGY
TRPV1 RNASE2 SERGEF FAM120C ACADSB IDI2-AS1 TRIM25 ELSPBP1 NEUROD4 CIC SOWAHC ZNF250 PIGZ PITX2 TBX19 CIDEB TAGLN3 DDX54 VEGFB SPINK5 CENPO CDK20 PDK2 TRIP10 FGF23
OPRPN ABI3BP A4GALT MYO1E CARTPT JHY PPP1R3C ZNF134 PDE12 ZNF711 LYRM9 DYRK3 CEP97 MBNL3 CHKB SLC20A2 MTG1 SDC3 TMEM120B ZNF747 TRMT2A GNG4
